Gene set: nicotine drosophila melanogaster gpl1322 gse35930 chdir
Species: Homo sapiens
Database: Enrichr library Drug Perturbations from GEO 2014
Study: GSE35930
Set type: genes differentially expressed after treatment with a drug or compound
Resource: http://www.ncbi.nlm.nih.gov/geo/

Up-regulated or higher (91):
- ACP53C14B
- ACP98AB
- ALPHA-MAN-I
- ALPHATRY
- BETATRY
- CG10516
- CG10814
- CG10962
- CG11501
- CG11741
- CG12104
- CG12374
- CG12699
- CG13428
- CG13607
- CG14292
- CG14400
- CG15152
- CG15219
- CG15449
- CG15719
- CG1648
- CG1695
- CG17192
- CG17374
- CG17376
- CG17738
- CG1887
- CG1942
- CG30098
- CG30160
- CG30289
- CG30430
- CG31051
- CG31077
- CG31226
- CG31988
- CG32690
- CG33340
- CG34026
- CG34038
- CG34174
- CG34409
- CG40198
- CG41320
- CG42351
- CG5065
- CG5506
- CG5697
- CG5707
- CG5932
- CG6244
- CG6295
- CG6555
- CG7130
- CG7227
- CG7768
- CG7920
- CG8147
- CG9377
- CG9616
- CG9731
- CHEA75A
- CHT8
- CHT9
- EPSILONTRY
- HIS2B:CG33884
- HSPB8 (heat shock protein family B (small) member 8)
- IDUA (alpha-L-iduronidase)
- JDP
- JON65AIII
- LKR
- LSD-1
- LSP1ALPHA
- MST57DA
- MST84DB
- MST84DC
- MST84DD
- OBP99B
- PEB
- PEBII
- PGD (phosphogluconate dehydrogenase)
- PIF1A
- RPS28-LIKE
- S-LAP7
- SALA
- SQU
- TOTX
- TRBL
- UTP25 (UTP25 small subunit processome component)
- WGE

Down-regulated or lower (70):
- IM23
- NIMB1
- CG33109
- CG13305
- CG11459
- CG32679
- ATTB
- MET75CA
- MTK
- ODCP (ornithine decarboxylase pseudogene)
- CG13323
- CG15517
- CG1678
- NINAD
- CG10725
- CG6839
- AG5R
- CG30154
- CPR66D
- CG5195
- CG7509
- CG30371
- CG34265
- VM34CA
- CG3819
- CG14642
- AMY-P
- CG15353
- CG9989
- PIO
- VM26AA
- CG32984
- CG7567
- CG8952
- CG13563
- CG7589
- CALPA
- DPTB
- CG6639
- CG13694
- TRXT
- CG13965
- CG33346
- CG13847
- CG10910
- PHAE2
- CG30001
- CG15043
- OBP56F
- OSK
- CG10650
- HR38
- EDG91
- SLOU
- CG16798
- ATTA
- CG30031
- CECC
- CG4757
- CG14529
- CG18186
- CG13325
- CG32557
- CG15044
- NPLP4
- NIMC4
- LCP65AC
- CG18563
- MDR50
- CG32523
